PTGER4 knockdown 96h HA1E
Homo sapiens, Enrichr library L1000 Kinase and GPCR Perturbations

Set type: genes differentially expressed after knockdown, knockout, mutation or overexpression of the named gene
Resource: https://clue.io/

Up-regulated or higher (300):
AAK1, ABCB8, ACACB, ACADVL, ACSBG1, ACTN3, ACVR1B, ADAMTS13, ADAMTS9, ADD2, ADGRG3, ADRA1A, AFG2B, AKAP17A, AKIRIN2-AS1, ALAS1, ALKBH1, ANGEL2, AP5S1, API5, APOE, AQR, ARHGEF11, ARHGEF15, ART4,
ASCL3, ATF7, ATF7IP2, ATG13, ATP6V1H, ATP9B, AVP, BAZ2B, BICRA, BLCAP, BMP3, BMP7, BTBD18, C2, C2orf42, CACNA1S, CACNG1, CALM1, CARD14, CASP10, CASP2, CBFA2T2, CCDC93, CCNE2, CCNL2,
CD209, CD28, CDK17, CDK5R1, CENPT, CEP192, CHIT1, CHTOP, CLDN11, CLEC4E, CLEC4M, CLN6, CLOCK, CMKLR2, CNNM2, CNOT3, COL19A1, COL4A3, COQ7, CRIP1, CSPP1, CUL2, CUL4A, CXXC1, CYLC1,
DAGLA, DCAF15, DCAF7, DCLRE1B, DDAH1, DGCR8, DNAJA3, DOK3, DPY19L1P1, DUSP26, DYRK1B, ECE1, EDRF1, EFNA5, EI24, EIF3A, EIF4EBP2, ERG, FASTKD2, FBXO38, FBXW11, FBXW4P1, FGF23, FKBP8, FOLR2,
FRMD4A, FRS3, FURIN, GINS3, GIPC2, GOLGA8A, GRM8, GRTP1, HCFC1, HERC2, HERC2P3, HOXB5, HRC, HSF1, HUS1, IFNA21, IL19, INCENP, ITSN1, IVD, KAT6B, KBTBD2, KCNA5, KCNC4, KCNJ14,
KDM4A, KDM4D, KLHDC3, KLHL11, KMT2A, KMT5A, KRT35, KRT36, KRT84, L3MBTL1, LAMA3, LANCL2, LARP4B, LCMT2, LDLRAD4, LILRB5, LIMK1, LINC00339, LMBR1L, LMF2, LOC100507284, LOC284244, LOC400084, LOC646934, LPCAT3,
LRRC40, MACF1, MAML1, MAPK11, MARK2, MAST2, MCF2L-AS1, MCM4, MED20, MFHAS1, MGAT4B, MMP19, MRAS, MTF1, MTOR, MVB12B, MYCT1, MYH7B, MYLK3, MYO19, N4BP3, NAALADL1, NEUROG3, NFKB2, NFRKB,
NFYC, NOCT, NOS2, NR1I2, NUDCD3, NUP50, NUS1P3, NXF1, NXF2, OR10C1, OR2B6, OR7A17, OTOF, OTUD7B, OXT, PC, PCNX2, PDCD6, PDGFB, PDPK1, PECR, PFN1, PHF20L1, PIAS2, PIDD1,
PIK3C3, PIK3R4, PIN4, PIWIL2, PKN2, PLPBP, PNPLA2, PNPLA6, POGLUT1, PRPH2, PRRC2A, PRSS53, PTBP1, PTPN6, PXDN, RABEP2, RAD9A, RALGAPB, RASIP1, RBM10, REEP4, RIN3, RNF8, RORB, RPS4Y1,
RRN3P1, RRP8, RTF1, SAA4, SAFB, SART3, SATB1, SCGB2A1, SCLY, SCRN1, SETD4, SFSWAP, SIGLEC7, SIRT6, SLC15A1, SLC25A40, SLC2A4, SLC38A7, SLC6A20, SLC7A4, SLC8A1, SNTB2, SPI1, SPRY4, SRRM1,
SRSF1, SRSF11, SRSF2, TAF6L, TAL1, TBC1D29P, TBCC, TCP10L3, TEK, TET3, TIAM1, TIMELESS, TNXB, TOP3B, TRIM10, TSC2, UBR2, ULK4, UROD, VAC14, VEGFB, VENTX, VPS11, VPS13D, WAPL,
YIPF3, ZBTB40, ZBTB6, ZC3H12A, ZC3H7B, ZFP36L1, ZFX, ZFYVE26, ZKSCAN4, ZNF134, ZNF200, ZNF202, ZNF266, ZNF280A, ZNF304, ZNF384, ZNF408, ZNF419, ZNF446, ZNF492, ZNF551, ZNF586, ZNF587, ZNF609, ZNF76

Down-regulated or lower (300):
ABCG4, ABL2, ACAP2, ACHE, ADAM2, ADAM20, ADAMTSL4, ADGRF1, AGFG2, ALX3, ANXA2P1, AOC4P, AQP6, ARMC9, ATP2B3, ATP6V0A2, AVPR2, B4GALNT1, B4GALT7, BCL2, BFSP2, BNIP1, BOK, BRD3OS, C3orf18,
CADM4, CASR, CATSPERB, CCDC186, CCDC82, CCHCR1, CCL24, CCN1, CD2BP2, CDX4, CEND1, CENPO, CFAP410, CHML, CHRNA6, CHRNE, CHRNG, CLDN9, CLSTN3, CNNM1, COTL1, CRYBA4, CRYGC, CSNK1G1, CYTH3,
DCLK2, DHRS12, DHRS7, DLX6, DNAAF8, DOP1B, DPH5, DRD4, DRICH1, DSCR4, DTWD1, EEA1, EEF1A1, EGOT, EHMT1, ENOPH1, ENTPD2, EPCIP, EXOG, EYA3, F2RL2, FABP2, FAIM2, FAM120C, FAM149B1,
FARS2, FBXL8, FBXO41, FGF6, FKBP6, FLJ13224, FOXN1, FOXN2, FOXP3, FUBP3, FZR1, GABARAPL3, GABRA6, GALK1, GALR1, GFER, GLP1R, GLRA1, GNGT1, GPR107, GPR135, GPR25, GPR32, GRAP2, GRIN2C,
GRM1, GRM4, GRWD1, GTF2F2, H2AC15, H2BC3, H4C13, HAP1, HCG26, HEMK1, HES2, HMGN4, HNF1A, HOXA3, HOXA6, HOXD13, HS3ST1, IGHG1, IKZF3, IKZF4, IL4, INVS, IQCC, IRS4, ITGB1,
JMJD7, KCND1, KCNH1, KDM4C, KISS1, KLHL1, KLHL35, KNL1, KRT19P2, KRT3, KRT37, KSR1, KXD1, LETM1, LINC00652, LINC01711, LMX1B, LOC100130741, LOC100507619, LOC440792, LOC79999, LRRC23, LRRC37BP1, LYZL6, MAFK,
MAN1B1, MAP3K14, MAP4K2, MATCAP2, MBL1P, MCPH1, MKRN3, MMP17, MRM1, MSH3, MYCNOS, MYL7, N4BP2L2-IT2, NCDN, NECTIN1, NEK1, NENF, NF1, NGLY1, NIN, NKX6-1, NOP14-AS1, NRG2, NRXN3, NTN3,
NUBPL, NUDT7, OCEL1, OCM2, ONECUT1, OPRL1, OR3A2, OSGIN1, PAOX, PCYT1B, PDX1, PDZD7, PHAF1, PIGO, PLA2G3, PLAAT2, POFUT2, POLG, POM121, POMT1, POU3F4, PPIA, PRKCA, PRKCG, PRKN,
PRX, PRY, PSG1, PSG7, PSMD2, PSPN, QPCTL, RAB27B, RAB30, RAB33B, RALGPS1, RBMS2, RBP3, RECQL5, RFX3, RGR, RHO, RINT1, RPL23AP7, RPL24, RPL27, RPL35A, RPL37, RPL39, RPL7,
RPL9, RPLP0, RPS12, RPS14, RPS23, RPS24, RPS27, RPS27A, RPS29, RPS3A, RPS6, RPSA, RRAGA, RUNX2, RXFP3, SACK1E, SCN2B, SEC22A, SERGEF, SIGLEC8, SIRT4, SKIC3, SLC12A4, SLC18A3, SLC35D2,
SLC4A5, SLC66A1, SMAD9, SMO, SMURF1, SPDEF, SSNA1, SSTR5, ST3GAL4, STAMBPL1, SUMO4, SUV39H2, TAAR5, TAF7, TAS2R7, TBL1Y, TBL2, TEDAR, TGFB2, THAP3, TLX1, TLX2, TMEM238L, TOP3A, TP53I11,
TPI1, TPSD1, TPT1, TRAF3IP3, TRBC2, TRGV5, TRIM17, TRMT61A, TRPM3, TUBA8, URB1, VCX2, VHL, VSX1, WSCD2, XIAP, XYLB, YY2, ZC3H15, ZCWPW1, ZFP64, ZMAT5, ZNF197, ZSCAN12, ZSCAN2
